Gene list: BLVRA
Species: Homo sapiens
Database: Enrichr library LINCS L1000 CRISPR KO Consensus Sigs
Set type: genes differentially expressed after knockdown, knockout, mutation or overexpression of the named gene
Resource: https://maayanlab.cloud/sigcom-lincs/#/Download

Up-regulated or higher (244):
ABCA2, ACSL5, ACTC1, ACTN4, ADARB1, ADGRF5, ADIRF, AGT, AHCYL1, AKAP1, AMIGO2, ANP32E, ANXA10, ANXA3, ARID1A, ARMCX2, AZU1, BAHCC1, BAMBI, BGN, BMP2, BRD4, BST2, C7, CA12,
CAMKK2, CBR4, CBX1, CBX5, CCN2, CCNL2, CD320, CD74, CDA, CDC25B, CDH11, CDK5RAP3, CEACAM6, CELF1, CENPE, CHD4, CHD9, CHST2, CIT, CKB, CLC, CNN3, COL4A3, CPE, CPS1,
CREB3L2, CTBP2, CXCL14, CXCL9, DAAM2, DDAH1, DDR2, DGKD, DKK1, DNMT1, DOCK9, DOK4, DUOX2, DUS1L, DVL1, DYNC1LI2, EFHD1, ELP1, EPB41L4B, EPS8L2, ETS2, EZR, F3, FADS2, FAM120A,
FASN, FERMT1, FRZB, FSTL1, FUBP1, FUS, G0S2, GABBR1, GAPDH, GATA6, GLG1, GNA11, GOLGA8A, GOLGA8H, GOLIM4, GSTA1, GSTP1, GTSE1, HDAC6, HECTD4, HGS, HMGB1, HNRNPA1, HNRNPA2B1, HNRNPA3,
HNRNPH3, HNRNPM, HSPA1A, HSPB8, ID1, INPPL1, INSR, ITGA6, ITPR3, JADE1, JAG1, KANK1, KANK2, KAZN, KCNQ2, KHSRP, KIF14, KIF5B, KLRK1, KMT2A, KPNB1, LCAT, LGALS1, LHFPL6, LIMCH1,
LRP4, LRP8, LSS, LUC7L3, MAN1A2, MAN2A1, MAP2K2, MAPK8IP3, MCAM, MED13, MET, METRN, MGP, MSN, MXRA7, NAP1L4, NAV2, NES, NFATC3, NFIB, NISCH, NKG7, NKTR, NPIPA1, NPY1R,
NSD2, NSMF, NTRK2, OLFM4, P4HB, PALLD, PAPOLA, PAX5, PCDH17, PDGFRB, PEBP1, PGBD5, PGGHG, PHKA2, PILRB, PLAAT3, PLCB4, PLEC, PLEK2, PLK1, PLS3, PLVAP, PNISR, PNN, POU2AF1,
PRDX2, PRG2, PRKD2, PTCH1, PTK2, PTPN11, PURA, RALGDS, RBM26, RBM34, RBM47, RFTN1, RGS5, RHOB, RPS26, RRBP1, RUFY3, SEC14L1, SEC62, SEL1L3, SERPINB5, SETD5, SIRT3, SLC24A3, SLC25A6,
SLC37A4, SLC38A1, SLC39A14, SLC6A14, SLC75A1, SLC7A5, SLCO1B3, SLCO4A1, SMAD7, SMARCC2, SNRNP70, SNX1, SNX5, SOX9, SPG7, SPINK1, SRC, SRRM2, STC2, STK26, STUB1, SUCLG2, SUGP2, TBCD, TBL1X,
TBX3, TCF4, TESC, THOC2, TIMP3, TLE1, TNIK, TNK2, TNPO3, TPST2, TTC3, UBE2G2, UPF3A, VEGFA, VPS28, ZBTB7A, ZDHHC6, ZMYND8, ZNF395

Down-regulated or lower (244):
ADPRM, AHNAK2, AKAP12, ALDH1A1, ALDH3B2, ALOX15B, ANG, ANPEP, ANXA11, APOC2, AQP3, AQP9, ARHGAP15, ARRB2, ATF3, ATG101, ATP2B1, BCAT1, BCL2A1, BEX4, BHLHE41, BIRC3, BLVRA, BMP7, C1QTNF3,
CARMIL1, CASP2, CASP4, CCL20, CCR7, CD1E, CD59, CD83, CD9, CDH6, CEMIP, CETN2, CHI3L1, CHI3L2, CHL1, CHN2, CLCA4, CLDN8, CLEC4A, CLGN, CNIH1, CNR1, COG7, COL10A1, COQ8A,
CPD, CPVL, CRIPT, CRYBG1, CSTA, CTBS, CTSK, CXCL8, CXCR4, CYBRD1, CYCS, CYTL1, DCN, DCT, DHRS2, DLK1, DNTT, DPYD, EAPP, EFHC2, EGFL6, EIF5, EIF5A, ELOVL2, EMP1,
EMX2, EPYC, ETNK1, EVI2A, FABP7, FAR2, FBN2, FCER1A, FCGBP, FGF13, FGL2, FKBP1B, FOSL2, FXYD3, FYB1, FZD6, GALNT12, GCA, GLOD4, GMPR, GOLT1B, GPNMB, GPR183, GYPC, HLA-DQA1,
HOXB7, HPGDS, IER5, IFI6, IFRD1, IGF2BP3, IL1R1, IL1R2, IL1RN, IL27RA, ISG20, ITGA4, ITGA5, JUNB, KLK6, KRT15, KRT23, KRT5, LACTB2, LAGE3, LAMA4, LAMP3, LCN2, LEF1, LGALS9,
LIMK2, LPAR6, MAFF, MAGEA12, MAGEA3, MAGEA6, MAL, MDK, MGAT4A, MLF1, MME, MMP1, MMP7, MOXD1, MREG, MS4A4A, MSMB, MUC16, MX2, MYO5A, NANS, NDN, NDP, NEDD9, NMI,
NNMT, NOX4, NRCAM, NREP, NRIP3, NRN1, OTULINL, PELI2, PERP, PHLDA2, PI3, PITPNC1, PLA2G2A, PLAC8, PLCB1, PLXNC1, POLB, PPP2R3C, PRAME, PRKACB, PRKAR2B, PRKD1, PRPF4, PTGER4, PTX3,
PUF60, QKI, RAB8B, RGS1, RGS10, RIPOR2, RLN1, RNASE6, RNF125, ROBO1, RPS4Y1, RRAGD, RTN1, S100A7, S100B, SAMSN1, SAR1B, SELL, SERPINF1, SGCE, SLC12A2, SLC22A4, SLC31A1, SLC35A3, SLC38A6,
SLC48A1, SLPI, SNCA, SNX10, SOD2, SOSTDC1, SPON1, SRD5A1, SRPX, SRPX2, ST14, ST18, STEAP1, STIMATE, SYNGR3, TAC1, TBC1D8, TFAP2C, TFDP2, TFEC, TFPI, THBS1, THBS2, TKTL1, TMEM14B,
TMEM158, TMSB15A, TNFAIP3, TNFAIP8, TNFSF4, TRIM36, TRIM38, TSPAN6, TSPYL5, TUBB2A, TUFT1, TWIST1, TYRP1, UBFD1, VAMP5, WFDC2, ZNF226, ZNF410, ZNF652
